Set: CRCGN016_MCF10A.WT.HP_24H:D15
Species: Homo sapiens
Database: Harmonizome dataset Carcinogenome Chemical Perturbation Carcinogenicity Signatures
Description: 2,4,5-trichlorophenoxyacetic acid 11.22 um perturbation at 24 h in MCF10A.WT.HP (Carcinogenome)
Set type: small molecule perturbation
Association: gene-small molecule perturbation associations by differential expression of gene following small molecule perturbation
Measurement: gene expression by L1000 assay

Increased expression (14):
AGL, AGR2, DYRK3, GRB10, STAP2, BZW2, PPARG, TBX2, OLFML2B, MSRA, CLK4, CRELD2, ACSL1, KHDC4

Decreased expression (10):
- DNAJA3 (DnaJ heat shock protein family (Hsp40) member A3)
- FASTKD5 (FASTK mitochondrial RNA regulator 5)
- MT1X (metallothionein 1X)
- RBM34 (RNA binding motif protein 34)
- MSMO1 (methylsterol monooxygenase 1)
- DUSP6 (dual specificity phosphatase 6)
- STXBP2 (syntaxin binding protein 2)
- SREK1IP1 (SREK1 interacting protein 1)
- PAM16 (presequence translocase associated motor 16)
- BFAR (bifunctional apoptosis regulator)
